Set: 9hr labetalol
Species: Rattus norvegicus
Database: Enrichr library TG GATES 2020
Set type: genes differentially expressed in rat or human cells and tissues after a compound
Resource: https://toxico.nibiohn.go.jp/english/

Genes (111):
Akr1d1, Rprm, Tbc1d8, Eprs1, Cited2, Zfp354a, Meox2, Gars1, Ttpal, Litaf, Zfp467, Slc6a9, Tbc1d2, Apol7a, Rhbdd1, Ier3, Herpud1, Dst, Eif2s2, Mx1, Irf1, Msra, Mfsd2a, Abcb1a, Lims2,
Hmox1, Mt2, Ppp1r14a, Ldaf1, Sgk1, Aldh1b1, Nedd9, Adgrv1, Acot2, Trib3, Psph, Nars1, Polg2, Slc3a2, Zfp827, C1h6orf120, Fsaf1, Ednra, Gss, Psat1, Hamp, Jam2, Inhbe, ZFP750, Rmp24,
Phgdh, Lmnb1, Slfn3, Eef1akmt2, Rhbdf1, Slc28a2, Lyst, Procr, Pde4b, Dnajb9, Eif4ebp1, Rtp3, Trmt61a, Fgf21, Ndufaf4, Ablim3, Carhsp1, Rnf125, Prelid2, Gtpbp4, Vnn1, Dguok, Ghitm, Clock, Atf5,
Camk2n1, Yars1, Hykk, Rt1-ec2, Efna5, Tsc22d1, Ahctf1, Ifgga2l1, Cars1, Cpt1a, Rtp4, Mthfr, Slc26a1, TRIM34B, Timm8a1, Gpr146, Tom1l3, Igtp, Rab38, Tifa, Gar1, Xpot, Net1, Trim5, Tubb2a,
Tsku, Nupr1, Lysmd2, Mars1, Steap3, Pdk4, Fam149a, Asns, Cpt2, Tmcc3, Otub2
